Organism: Homo sapiens
Source: Harmonizome dataset Tahoe Therapeutics Tahoe 100M Perturbation Atlas
Set type: drug perturbation
Association: gene-drug perturbation associations by differential expression of gene following drug perturbation
Measurement: gene expression by RNA-seq

Increased expression (100):
IGFBP3, COL6A3, MYH9, HLA-B, SERPINE1, FTH1, SRRM2, ERRFI1, IMMP2L, ANKRD11, COL5A1, EXT1, VEGFA, TIMP3, BSG, CD44, DDX41, PLOD2, HLA-C, PRELID2, FAM13A, HLA-A, APP, RRM2, AKAP12,
SHB, HMGA2, COL7A1, LOC112694756, NUMA1, IGFBP5, SMYD3, EXOC4, MT2A, MICAL2, ACTG1, FLNA, TNIP1, SAMD4A, LOXL2, ZBTB20, CALD1, ATXN1, ALK, HUWE1, MAP4K4, COL6A2, NONO, TRIO, CRIM1,
ITGA3, CLIP2, STC1, WWTR1, ABL1, UBR5, EGFR, GSE1, HIPK2, PDIA4, SON, NFE2L1, THBS1, BNIP3, FBXL7, TGFBI, PFKFB4, USP47, HNRNPH1, SDC2, ANKRD12, SERPINE2, AGAP1, DIP2C, HIVEP2,
SF3B1, SLC7A11, FLOT1, MSN, GNA12, SLC4A7, RPL36A, IGF2, HYOU1, MYO9B, DSCAM, ARID1B, PTPRM, SUPT5H, TAC4, AFF3, AVL9, KPNB1, SGIP1, XRCC5, RNF213, SYNE2, SRSF4, YBX1, KTN1

Decreased expression (100):
- GAPDH (glyceraldehyde-3-phosphate dehydrogenase)
- SPARC (secreted protein acidic and cysteine rich)
- HSPA5 (heat shock protein family A (Hsp70) member 5)
- PRSS23 (serine protease 23)
- GOLGA4 (golgin A4)
- COL1A1 (collagen type I alpha 1 chain)
- COL1A2 (collagen type I alpha 2 chain)
- F3 (coagulation factor III, tissue factor)
- LOX (lysyl oxidase)
- ITGA2 (integrin subunit alpha 2)
- P4HA1 (prolyl 4-hydroxylase subunit alpha 1)
- MAP1B (microtubule associated protein 1B)
- PDIA3 (protein disulfide isomerase family A member 3)
- GFPT1 (glutamine--fructose-6-phosphate transaminase 1)
- FNDC3B (fibronectin type III domain containing 3B)
- TFPI (tissue factor pathway inhibitor)
- TIMP2 (TIMP metallopeptidase inhibitor 2)
- RAB1A (RAB1A, member RAS oncogene family)
- ERO1A (endoplasmic reticulum oxidoreductase 1 alpha)
- FMNL2 (formin like 2)
- CLINT1 (clathrin interactor 1)
- HYCC1 (hyccin PI4KA lipid kinase complex subunit 1)
- EFNA5 (ephrin A5)
- COL5A2 (collagen type V alpha 2 chain)
- NAV2 (neuron navigator 2)
- VDAC1 (voltage dependent anion channel 1)
- KMT2E (lysine methyltransferase 2E (inactive))
- AP3B1 (adaptor related protein complex 3 subunit beta 1)
- AHNAK (AHNAK nucleoprotein)
- PTPN14 (protein tyrosine phosphatase non-receptor type 14)
- ELL2 (elongation factor for RNA polymerase II 2)
- CD99 (CD99 molecule (Xg blood group))
- PTMA (prothymosin alpha)
- ALCAM (activated leukocyte cell adhesion molecule)
- TRA2A (transformer 2 alpha homolog)
- MARCKS (myristoylated alanine rich protein kinase C substrate)
- TMEM165 (transmembrane protein 165)
- FTL (ferritin light chain)
- PPDPF (pancreatic progenitor cell differentiation and proliferation factor)
- BASP1 (brain abundant membrane attached signal protein 1)
- CDK13 (cyclin dependent kinase 13)
- CCNI (cyclin I)
- POTEF (POTE ankyrin domain family member F)
- NUCKS1 (nuclear casein kinase and cyclin dependent kinase substrate 1)
- NDRG1 (N-myc downstream regulated 1)
- VIM (vimentin)
- ANKIB1 (ankyrin repeat and IBR domain containing 1)
- SEC31A (SEC31 homolog A, COPII component)
- ARL6IP1 (ARL6 interacting reticulophagy regulator 1)
- RLF (RLF zinc finger)
- PTPN12 (protein tyrosine phosphatase non-receptor type 12)
- TOP2A (DNA topoisomerase II alpha)
- PGM3 (phosphoglucomutase 3)
- LAMC1 (laminin subunit gamma 1)
- NOP58 (NOP58 ribonucleoprotein)
- LRRFIP2 (LRR binding FLII interacting protein 2)
- MBD5 (methyl-CpG binding domain protein 5)
- RAB7A (RAB7A, member RAS oncogene family)
- SLC2A3 (solute carrier family 2 member 3)
- LMAN1 (lectin, mannose binding 1)
- SKIC3 (SKI3 subunit of superkiller complex)
- GOLGB1 (golgin B1)
- FAF2 (Fas associated factor family member 2)
- PSD3 (pleckstrin and Sec7 domain containing 3)
- SPDYA (speedy/RINGO cell cycle regulator family member A)
- POLR2A (RNA polymerase II subunit A)
- ACBD3 (acyl-CoA binding domain containing 3)
- PDIA6 (protein disulfide isomerase family A member 6)
- NABP1 (nucleic acid binding protein 1)
- TMEM158 (transmembrane protein 158)
- CD109 (CD109 molecule)
- HILPDA (hypoxia inducible lipid droplet associated)
- RARS1 (arginyl-tRNA synthetase 1)
- UBC (ubiquitin C)
- CANX (calnexin)
- UBE2B (ubiquitin conjugating enzyme E2 B)
- PRRC1 (proline rich coiled-coil 1)
- RTN4 (reticulon 4)
- MYO9A (myosin IXA)
- GARS1 (glycyl-tRNA synthetase 1)
- WASF2 (WASP family member 2)
- ZC3HAV1 (zinc finger CCCH-type containing, antiviral 1)
- TFG (trafficking from ER to golgi regulator)
- MAP3K13 (mitogen-activated protein kinase kinase kinase 13)
- RNF145 (ring finger protein 145)
- MYADM (myeloid associated differentiation marker)
- CCDC88A (coiled-coil and HOOK domain protein 88A)
- SOD2 (superoxide dismutase 2)
- DSTN (destrin, actin depolymerizing factor)
- YIPF5 (Yip1 domain family member 5)
- ELP2 (elongator acetyltransferase complex subunit 2)
- UGCG (UDP-glucose ceramide glucosyltransferase)
- NPEPPS (aminopeptidase puromycin sensitive)
- CYP1B1 (cytochrome P450 family 1 subfamily B member 1)
- FSCN1 (fascin actin-bundling protein 1)
- CD55 (CD55 molecule (Cromer blood group))
- RBM39 (RNA binding motif protein 39)
- PABPC1 (poly(A) binding protein cytoplasmic 1)
- TMBIM6 (transmembrane BAX inhibitor motif containing 6)
- TM4SF1 (transmembrane 4 L six family member 1)

Set: Riluzole hydrochloride_SW 1088
Riluzole hydrochloride perturbation in SW 1088 cell line (Tahoe Therapeutics)
